# phenyl-aminosalicylate

Organism: Homo sapiens
Source: Harmonizome dataset LINCS L1000 CMAP Chemical Perturbation Consensus Signatures
Set type: small molecule perturbation
Association: gene-small molecule associations by differential expression of gene following small molecule perturbation
Measurement: gene expression by L1000 assay

Increased expression (194):
ATMIN ASCC3 ACSL1 FRAT1 WWP2 FEZ1 MAP3K4 SAGE1 CACNG4 ELMO2 AMOTL2 ZDHHC7 RRBP1 CELSR2 CUL7 CALCR ZBTB18 ATP13A3 MEST GBF1 CBS CFP SYT13 PTPRA SPANXD
AP1M2 MPRIP NPTXR VPS52 PLXNB2 CELSR3 DLGAP4 ANGPTL8 KCNH1 EIF4A2 CCNI OLFML3 INSL3 TNNT1 CCNE1 IDH3G LMNB1 EML2 HECTD3 APOA4 ARHGEF11 TBC1D13 C6orf62 NHLH2 CDIPT
RGS3 SARS1 PPP2R1B CAMSAP2 APOA1 AGER GALNT10 CLSPN BCAT2 SRGAP3 FOSB CDC25B CDK5R1 GLDC HROB PARP1 NEUROD1 C14orf93 TBC1D10B MAPK8IP1 DENND4B PNPLA6 EFCAB14 DPYSL3 PPP4R1
CSNK2B PRKACA ZNF672 MYH13 AREL1 ACBD3 SOAT2 MID1IP1 HIF1AN EHD1 ATP1A1 ZYX ZBTB22 HMGCL ETFB SLC36A1 PAK2 TCEA2 DVL3 GBP2 EXTL1 PELP1 MAL PTPN21 CARM1
FAT2 WWC3 VGLL3 ANP32E VCPKMT COLEC11 SUN2 ETNK2 TOP3A KLK11 BAZ2B ZXDC TENT4A DKKL1 TFAP2A LCMT2 PTPN6 DNAJC13 LSG1 GRK6 H2BC11 YIPF3 TMEM214 GSTZ1 TFE3
ATOSB KNG1 OXT ZNF813 GAS8-AS1 MYH4 ZNF318 METTL13 C2 PPP1R17 APOC3 DNM1 PRKCI RAB6A S100A5 VAX2 CD2BP2 MED20 BRSK2 SEH1L GSTM2 ACAP2 SLC25A44 CYP3A7 GTF3C5
ICAM3 PDHA2 GPR107 DCPS NES TRIM26 PACS1 DEDD SLCO1B3 AVL9 ARHGAP45 EDC4 AP2M1 ABCF3 C4BPB PTK7 HOXC13 NDUFS2 FCN3 RUBCN SLCO3A1 MAP3K9 KIF21B PRG4 POU3F3
NAPA APPBP2 ARNT COL7A1 ATP6V1A LPAL2 SRD5A1 CLK2 TMA16 EMX1 MIER2 AANAT GCKR TNIP3 CYP2C19 PDS5A PTPN2 MROH7 GPR37L1

Decreased expression (187):
CATSPERB, DNAJC10, CTSS, UGP2, ITPR1, SLC4A4, ABHD17B, ZNF430, METTL5, CAPN6, PLN, SEMA6A, HSPA14, NUBPL, PTER, MRPL40, ITGA6, DHRS2, OAS1, GDE1, CYP2J2, CROT, PDE4B, HTR2B, VILL,
ABCB1, DNAI4, HEY1, MS4A12, PTPRN2, CKS2, MAPK10, GUCA2B, PLAAT2, CAPN9, MGAT4A, UQCRH, CDC14B, SLC25A12, GNL3L, MAK, ZC3H15, SATB2, RNFT1, JAM3, GCG, ZNF551, MTF2, CSRNP3, CALML4,
CD84, GABPA, PPP1R3C, ALK, MDM4, SEC61A2, ENOX1, MFSD6, TAF9B, CLDN8, DYRK4, PDK1, DNAJC16, PLA2G10, ETNK1, TFB1M, G6PC2, RETREG1, LRP2, TEX11, ARL5A, ZNF652, PSMD14, DEF8, REPS1,
GUSBP3, TREM2, YAF2, MERTK, ACSBG1, FRY, EPS8L1, CDH22, RGS1, PDE4D, ADAMTSL3, VWA5A, SGPP1, FOXC1, PIGP, NUFIP1, BBOX1, SYNJ2BP, NSUN6, PIN4, SNRPA1, OSGEPL1, MIPEP, C1QTNF3, SMIM8,
CLUHP3, PLCE1, ASNSD1, TRIM66, ATG12, SCIN, REL, ZNF91, ADAMDEC1, ZNF423, EPB41L4B, PPIC, COL8A2, NR3C2, GLRX3, ARHGDIB, RXYLT1, CYB561D2, GNB1L, PEX7, ARHGAP15, AUH, TMEM135, TRMT11, HLA-DPA1,
CNPY2, ERG, MAGT1, RBMS2, KCNE4, TLK1, PDE8A, HLA-DQA1, GTF3C3, UQCR11, TRMT2B, HLA-DRB1, TIGAR, GUCA2A, IQCK, RHOH, RAB4A, CD37, CDS1, LARGE1, ZG16, NCK1, ABHD3, CD59, DDX42,
TANK, MRPL46, ZNF224, TESC, TSGA10, SDHAF3, UQCR10, FBXL14, ADGRL3, SUGCT, RPS11, POSTN, FDX1, RPL27A, HLA-DRA, OAT, CREBZF, ALPK3, SRSF10, GLA, ETV6, DIXDC1, DUSP1, SEC61B, KXD1,
TRA2A, CES3, TGFA, EML4, CARD8, ATP2C2, NEDD8, ARL14, TP53TG1, NDUFA1, OLAH, KBTBD11
